Organism: Homo sapiens
Source: Enrichr library LINCS L1000 Chem Pert
Set type: genes differentially expressed after treatment with a drug or compound
Resource: https://clue.io/

Up-regulated or higher (67):
- ABL1 (ABL proto-oncogene 1, non-receptor tyrosine kinase)
- ADH5 (alcohol dehydrogenase 5 (class III), chi polypeptide)
- ALDOB (aldolase, fructose-bisphosphate B)
- AMT (aminomethyltransferase)
- AMZ2 (archaelysin family metallopeptidase 2)
- ANKRA2 (ankyrin repeat family A member 2)
- APEH (acylaminoacyl-peptide hydrolase)
- APOE (apolipoprotein E)
- ARHGAP25 (Rho GTPase activating protein 25)
- ASIC2 (acid sensing ion channel subunit 2)
- ATP6V0E1 (ATPase H+ transporting V0 subunit e1)
- B3GALT1 (beta-1,3-galactosyltransferase 1)
- BATF (basic leucine zipper ATF-like transcription factor)
- BSPRY (B-box and SPRY domain containing)
- C11orf71 (chromosome 11 open reading frame 71)
- CDH4 (cadherin 4)
- CDHR1 (cadherin related family member 1)
- CFH (complement factor H)
- CHMP1B (charged multivesicular body protein 1B)
- CLDN7 (claudin 7)
- CNPY2 (canopy FGF signaling regulator 2)
- CRTC3 (CREB regulated transcription coactivator 3)
- CRY2 (cryptochrome circadian regulator 2)
- CYLD (CYLD lysine 63 deubiquitinase)
- DDX18 (DEAD-box helicase 18)
- DICER1 (dicer 1, ribonuclease III)
- DNMT3L (DNA methyltransferase 3 like)
- DSG2 (desmoglein 2)
- EDEM3 (ER degradation enhancing alpha-mannosidase like protein 3)
- ERGIC3 (ERGIC and golgi 3)
- ERLIN1 (ER lipid raft associated 1)
- ESR1 (estrogen receptor 1)
- FBL (fibrillarin rRNA 2'-O-methyltransferase)
- FN1 (fibronectin 1)
- FOXC2 (forkhead box C2)
- GABRB3 (gamma-aminobutyric acid type A receptor subunit beta3)
- GJB5 (gap junction protein beta 5)
- GULP1 (GULP PTB domain containing engulfment adaptor 1)
- HCG4 (HLA complex group 4)
- HNF4G (hepatocyte nuclear factor 4 gamma)
- HOMER2 (homer scaffold protein 2)
- HSP90B1 (heat shock protein 90 beta family member 1)
- HSPH1 (heat shock protein family H (Hsp110) member 1)
- IGHM (immunoglobulin heavy constant mu)
- INVS (inversin)
- ITGB3BP (integrin subunit beta 3 binding protein)
- KIRREL1 (kirre like nephrin family adhesion molecule 1)
- KLHL21 (kelch like family member 21)
- MELK (maternal embryonic leucine zipper kinase)
- MNAT1 (MNAT1 component of CDK activating kinase)
- NREP (neuronal regeneration related protein)
- PKP3 (plakophilin 3)
- PLXNA1 (plexin A1)
- PMM2 (phosphomannomutase 2)
- POLD4 (DNA polymerase delta 4, accessory subunit)
- POU5F1P4 (POU class 5 homeobox 1 pseudogene 4)
- PTK2B (protein tyrosine kinase 2 beta)
- RFPL2 (ret finger protein like 2)
- RNF34 (ring finger protein 34)
- SH3BP5 (SH3 domain binding protein 5)
- SMC1A (structural maintenance of chromosomes 1A)
- SPPL2B (signal peptide peptidase like 2B)
- SYNGR3 (synaptogyrin 3)
- TSPAN3 (tetraspanin 3)
- UBE2C (ubiquitin conjugating enzyme E2 C)
- UTP25 (UTP25 small subunit processome component)
- ZNF586 (zinc finger protein 586)

Down-regulated or lower (10):
- ABCC6 (ATP binding cassette subfamily C member 6)
- ATN1 (atrophin 1)
- CHIC2 (cysteine rich hydrophobic domain 2)
- EFCAB11 (EF-hand calcium binding domain 11)
- EPM2A (EPM2A glucan phosphatase, laforin)
- EYA2 (EYA transcriptional coactivator and phosphatase 2)
- FOXM1 (forkhead box M1)
- ITCH (itchy E3 ubiquitin protein ligase)
- PCBD1 (pterin-4 alpha-carbinolamine dehydratase 1)
- PPP1CA (protein phosphatase 1 catalytic subunit alpha)

Gene set: CPC013 HT29 6H-BRD-K80346834-10.0
